Organism: Homo sapiens
Source: Harmonizome dataset LINCS L1000 CMAP Chemical Perturbation Consensus Signatures
Set type: small molecule perturbation
Association: gene-small molecule associations by differential expression of gene following small molecule perturbation
Measurement: gene expression by L1000 assay

Increased expression (200):
NDUFA10, ADCY9, RRP8, MAPK13, ARHGEF5, BDH1, LAMA3, BIRC5, NUDT3, SF3B4, DPP3, VIM, FTL, COX8A, FUZ, SIX1, AQP5, UBE2C, ANKRD40, PHB1, CXCR4, SHB, HSP90B2P, HOXB2, TRH,
AQP1, ADCY3, STK25, PPP1CA, EDAR, PIH1D1, SEPTIN11, CHAD, MACROD1, KIT, ME3, ITGB5, PCOLCE, FUT2, PTDSS1, LEPR, CPQ, TM9SF4, SCP2, BPIFA1, SSRP1, LASP1, ACTR3, SEMA4F, TCTN1,
DDHD2, MLPH, CDHR1, ALG8, ABCC3, S100A13, GPX7, MAGED2, PSMB1, CISD1, PDE1A, ARL2, ZNF76, NQO1, PEF1, GABRG3, DPH2, EPS8, WFDC1, DRC11, PKP4, CYTL1, FLOT1, PPIH, STYXL1,
AOC1, FBXL2, MECR, LAPTM4B, CXCL14, MAF, PDS5A, RAB1B, IFITM1, POLR3D, KALRN, SLC29A2, ASCL1, THNSL2, AFF3, HS3ST1, COL1A1, ECH1, PJA1, SIX2, SERPINH1, HOXB5, ITGA9, SSB, METTL13,
CBR1, UXT, SPTLC2, RNF39, CTAGE9, SLFN12, KCTD14, SPAG4, RHOD, ILRUN, PPP2R1A, ULK4, DMBT1, ZNF587, NEK11, CEACAM5, ADGRA2, B4GALT5, WFDC2, TUBB2A, LY6G6D, VPS41, EXOC2, CD34, TFF3,
MEN1, CD248, BHLHE40, PRDX4, PSMB6, MUC5AC, RBM4B, GNG11, CPS1, ARAP1, PLPP2, GOT2, DDX52, NDUFS8, HLA-F-AS1, MTMR2, METTL9, TBXA2R, ZNF528, USF2, AQP6, TNFRSF1B, HDAC6, HOXB3, FLOT2,
CD14, CEACAM6, ZNF606, HBB, SENP3, APLNR, MINDY1, THAP12, MRPL11, SLC28A1, DHRS1, APLP2, ABCB4, FZD10, RAB17, TRAF5, EGFR, RCC1L, GLRB, FZD1, TAT, SHANK2, KAZN, SZT2, MET,
CCL21, PSMB2, TRPC4AP, CCND3, EPS8L2, ENO1, PRAF2, EIF3I, PRKAB1, CCND1, IL27RA, CHRDL1, ICAM3, PAAF1, RPS25, SMPDL3B, RYK, NUP62, GPX3, ADAM28, ITPR3, HMGB3, DDAH2, MTHFD1, TNFSF14

Decreased expression (214):
RAB21, RAD51, SHCBP1, LIMK2, FANCI, CTSV, GPC5, UBAP2, BRCA2, SERINC5, CENPM, HELLS, ISOC1, NR5A2, CADM1, PPCDC, SNAP23, CNNM1, MIA3, HSPBAP1, SLC9A2, ADPGK, BRCA1, TRAIP, ASB7,
GATA6, FCF1, MTMR9, ATXN7L3B, NUDT11, IL1R2, BMP2K, BRD1, DMXL2, ORC6, MTMR6, PIAS1, ASTN1, CAB39, ZWILCH, NDUFB2-AS1, EP300, ST13, AUNIP, NAA16, IFFO1, TRIP4, MAGEC2, MORC2, PLA2G1B,
POLQ, PDS5B, ARIH1, CTRC, MRPS11, MOCS2, TUBBP5, GSTA3, AQR, H2AZ2, PCMTD2, TIGAR, HERC5, HOXC6, REEP4, NUP58, ZNF331, KHSRP, PTPRR, OIP5, FBXL12, THAP10, DENND5B, CHCHD7, SEMA6C,
OCRL, GPATCH2, TUBGCP3, FUBP3, MYO5C, TRPV6, RADX, MOK, CCDC47, CRYBG3, PAGE4, SPINK1, ATF4, CELA2B, PPP1R1A, TTYH1, BLM, PLA2G7, PTCD1, GDPD3, LINS1, TRIM52, CNTN1, PCBP3, GCG,
SLC12A2, SLC27A6, NUDT9, ZFC3H1, SLC16A7, FGF13, GRM2, NHERF4, SRSF6, SLC35D1, BZW2, VTCN1, TNRC6B, USP4, PNLIP, ADAM2, TULP3, CELA3B, PPY, ATAD5, WASF3, SAFB2, SKA1, RYR2, INTS7,
SLC23A2, IZUMO4, RNF6, PWWP3A, MAGEB2, KNTC1, APOBEC2, CELA2A, CTNND2, FBXL14, STIMATE, RPUSD2, SLC4A8, FAM153A, SMPDL3A, TAOK3, CPA1, ACTN2, TUT7, MRTFA, NDUFA6, MAPKBP1, RAD51AP1, INKA2, CDADC1,
TTLL5, ATP6V1E1, ERBB4, USP8, HEXA, MTR, RAP1B, LTN1, SPINK2, DAAM1, NSUN3, DEPDC5, PRKRIP1, ANKRD10, FOLH1B, HIVEP1, TSNAX, GCAT, ZCCHC2, APBB3, ALPG, ENTREP2, MC4R, OSBPL2, CEP55,
RIOK2, H4C1, ADAR, DNTT, CAAP1, FIS1, MICAL2, NUP214, HAUS6, MORF4L1, SHCBP1L, ZFAND6, LPP, CRISP2, YJU2B, REG3A, REG1A, SLBP, SEC23B, CD55, ADGB, TTLL12, DDX42, DHRS2, PCSK5,
ATG3, POU3F2, TLN2, ZFAND5, CPA2, LOXL3, CHD1, RTF1, BTBD1, LCP1, CCT8L2, ADI1, YTHDC1, JOSD1

Gene list: BRD-K57200567
